Aspirin-35 mg/kg in Corn Oil-Rat-Kidney-0.25d
Rattus norvegicus, Enrichr library DrugMatrix

Set type: genes differentially expressed in rat or human cells and tissues after a compound
Resource: https://ntp.niehs.nih.gov/drugmatrix/

Up-regulated or higher (322):
Gpx3, Nudt16l1, Nr1h4, Calm3, Uso1, Atp5mc3, Ndufb8, Txndc15, Bach1, Plbd2, Gda, Fcf1, Wfdc2, Echs1, Csrp1, Hmga2, Mbd3, Slco1a1, Dpys, Apoe, Psma4, Jun, Med1, Iah1, Prdx2,
Cox7a2l, Slc25a25, Brd2, Slc7a7, Tmem205, Slc27a2, Grhpr, Klk1b3, Cpeb4, Nat8f3, Kcna2, Camk2n1, Nit2, Tmcc2, Chst10, Gadd45a, Herpud1, Papss1, Cpq, Rdh16, Ppp1cc, Ppp4r3a, Zfp746, Thnsl2, Ssna1,
Creg1, Defb1, Mrps25, Lamp1, Araf, Folr1, Cnppd1, Cox5a, Khk, Psmd13, Lyz2, Furin, Cltrn, Tagln2, Tsc22d4, Erp29, Prodh2, Xylb, Scn4a, Dnaja2, Taldo1, Gclc, Isoc2b, Cox7b, Rab11a,
Pabir1, Kcnt1, Igfbp2, Cyp4a8, Zfp354a, Kmt2b, Trappc6a, Mcrip2, Acsl4, Ywhah, Grpel1, Dram2, Aspg, Ctdsp1, Smagp, Tst, Amacr, Selenof, Rpl6, Fxyd2, Dohh, Selenbp1, Map2k5, Klf9, Acta2,
Hadhb, Hrg, Usp40, Gabarap, Copz1, Rin2, Sult1c2a, Napa, Hexa, Tfg, Ibsp, Nptxr, Glul, Gamt, Espn, Mag, Slc22a12, Haao, Hoga1, Slc29a3, Lage3, Mrpl9, Pcsk7, Cope, Dusp2,
Dapk1, Mrps7, Acads, Id3, Pklr, G0s2, Rhoc, Aldh16a1, Hcfc1r1, Banf1, Faap24, Mpst, Tnfsf12, Odc1, Ttc13, Atp5f1d, Hspa5, Hadh, Slc7a9, Sptbn1, LOC103690178, LOC100125365, Med25, Lamtor4, Dpp7,
Ca2, Emc3, Idh3g, Ywhag, Crtap, Per1, Prpsap2, Galnt11, Hspa8, Slc25a45, Ephx2, Atp6v1c1, Pkd2, Capn15, Eps8l2, Atp6ap2, Src, Atp6v0b, Vamp2, Tsc22d1, Tent4b, Ccs, Psmb7, Tuba1b, Egf,
Clcn1, Ubqln4, Psmb10, Txn1, Prcc, Prxl2b, Popdc2, Rhoa, Acadvl, Stmn1, Guk1, Dio1, Gsta3, Cth, Myh9, Crym, Cbx6, Bckdhb, Usp2, Akap4, Flna, Nrep, Lamtor2, Tacr1, Trappc1,
Pbld1, Slc6a18, Gal, Hdac6, Higd2a, Rps20, Dusp7, Oplah, Gss, Gstt3, Farsb, Glmp, Tmem50a, Bles03, Tns1, Prph, Slc2a5, Suclg1, Aadat, Mif, Rufy3, Inmt, Ndufb5, Tpt1, Anpep,
Slc25a33, Timm13, Tff3, Pfdn1, Selenop, Kifc1, Bsg, Atp5mc2, Hpn, Dcxr, Sdf2l1, Aldh6a1, Slc22a18, Fmo3, Nedd4, Slc3a2, Gdi2, Cmpk1, Prss8, Gldc, Glod5, Pcbp4, Ugdh, Kdelr1, Smad5,
Rnf114, Acsm2, Hsd11b2, Slc17a5, Adora3, Canx, Slc22a2, Scoc, PTHR1, Abhd14a, Mgat3, Nlgn2, Cpt1a, Psmc2, Agpat1, Calb1, Cmbl, Igsf11, Amfr, Cndp1, Cdc50a, Ppp1ca, Cd74, Maf, Cfl1,
Usp5, LOC302085, Nr2f2, Dek, Numa1, Ctsh, Akr1a1, Rarres2, Apoo, Uap1l1, Tmed7, Itm2c, Slc3a1, Agxt2, Inhbe, Arl8a, Kti12, Ces1c, Gng13, Nherf1, Fmo1, Lamtor1, S100a1, Gatm, Nlrp6,
Pef1, Abhd14b, Hnmt, Slc4a4, Atp6v0e2, Xpo1, Lrpap1, Abca2, Ndufb10, Tmem14c, Cotl1, Pecr, Col4a5, Paxx, Pip4k2c, Sert1, Pth2r, Rpl39, Alas2, Scnm1, Eif4a1, Mmp2

Down-regulated or lower (278):
Adss2 Rbp1 Ndufa5 Upb1 Psmd12 Aldh3a2 Shmt2 Nudt7 Igfbp5 Mgp Mrpl16 Pnrc1 Rps11 Atp5f1a Ggh Txndc12 Ren Mgst1 Hspe1 Chchd4 Fhl1 Use1 H1f0 Pgap6 Smim7
Atp5mf Ermp1 Pon2 Pole4 Lmbrd1 Rnasek Laptm4b Abi1 Trnt1 Akr1b1 Cdc42 Gstp1 Adi1 Srsf5 Kmo Ptcd3 Spp2 Rhcg Atp5f1c Sdhd Wdr1 Rab5if Stt3b Fbxw5 Uqcrc2
Abhd8 Acat1 S100a4 Ndufb11 Churc1 Itprid2 Pcca Sccpdh Pgcka1 Pcbp1 Tln2 Ndufaf8 Pgk1 C18h18orf32 Apcs Msrb1 Akr7a3 Fahd2a Retsat Psat1 Hsbp1 Trappc13 Eif5 Slc25a4 Immt
Sub1 Mpc1 RGD1561181 Psma6 Mrps30 Pttg1ip Echdc2 Snrpel1 Pnrc2 Pdia3 Cryab Ldha Sft2d2 Btbd1 Arl2bp Uba2 Psma5 Dst Xpo7 Atp5pb Dis3l Anapc5 Cnn3 Prdx1 Clcnka
Mxd4 Tspan12 Slc25a30 Rnf130 Ankrd13c Auh Casr Zfp469 Lypla2 Acadl Nnt Dync1i2 Cib1 Sumo3 Nme2 Uqcrh Pacc1 Bud31 Slc6a8 Plod2 Lrpprc Ccz1 Zfc3h1 Phpt1 Chd1l
Gsta2 Perp Hnrnpm Osbpl9 Vdac3 Ppp1r1a Zfp36l1 Mtarc2 Atp1b1 Rpl10a Vdac2 Eef1b2 Tsen34 Cops9 Nek9 Shisa5 Cdv3l1 Arl8b Wdr13 Cul3 Pts Mrps5 Rps8 Ldhb Rab17
LOC494529 Pex13 Acss2 Hao2 Pgam1 Psma2 Rnls Hprt1 Acaa2 Cdh1 Plpbp Etnk1 Vamp4 Sypl1 Sparc Hmgn1 Emc10 Rnf10 Nek7 Cstb Ap2m1 Atp5mc1 Cd63 Tgm2 Ndufs7
Chchd3 Nptn Dstn Kdelr2 Zc3h15-ps3 Slc7a12 Sdcbp Pccb Krt7 Bnip3l Cisd1 Rpl23 Rnpep Swi5 Rpl32 RGD1564906 Gpm6a Clp1 Ankmy2 Ugp2 Ghdc Rpl10 Abcb10 Rpl12 Snx5
Mrps35 Mfn2 Psma1 Bex3 Selenow Ppp2cb Rbbp7 Ckap5 Osgin1 Tceal9 Psmc1 Ldhal1 Cyp2e1 Taf6l HIAT1 Rbm8a Kank1 Tmed9 Cxxc5 S100a16 Esd Sostdc1 Psmg1 Pck1 Gk
Calm2 Rps6 Fbl Rfk UGT1A6 Actr10 Eif3g Nit1 Chpt1 Serp1 Serpini2 Lrp2 Rack1 Cr1l Epcam Wsb2 Slc38a2 Vegfa Cox14 Phb2 Fmc1 Mrpl17 Cryz Ppfibp1 Acyp1
Ndrg1 Katnbl1 Decr1 Rtl8a Sptlc1 Acadm Cycs Atp6v1h Cltc Eif5b-ps1 Ncbp1 Acy1 Mdh1 Mdh2 Tm9sf2 Trappc2 Lyplal1 Clns1a Atp5po Ddc Spp1 Mgmt Mrfap1 Tollip Asic3
Micos10 Rps19 Atrnl1
